CPC006 A549 6H-bms-754807-10.0
Homo sapiens, Enrichr library LINCS L1000 Chem Pert

Set type: genes differentially expressed after treatment with a drug or compound
Resource: https://clue.io/

Up-regulated or higher (39):
DIAPH1, PUM2, ATP2C1, ZNF862, BBS10, CA14, BUB1, DPM3, APEH, CTTN, H4C3, CENPM, PPP1R17, PROS1, MFSD1, NOS3, CFH, C1orf54, ALG12, HCAR3, ZNF83, GTF2H3, TRAPPC3, DLEC1, TFDP1,
AGK, ATP9A, CCZ1, ADH5, PRKG1, AK2, ZNF821, COCH, AHCYL2, DUT, AKT3, BCKDK, ADD3, DDX19A

Down-regulated or lower (37):
- ANAPC5 (anaphase promoting complex subunit 5)
- BTD (biotinidase)
- BZW1 (basic leucine zipper and W2 domains 1)
- C11orf71 (chromosome 11 open reading frame 71)
- CBR3 (carbonyl reductase 3)
- CCND3 (cyclin D3)
- CD58 (CD58 molecule)
- CD84 (CD84 molecule)
- COX7C (cytochrome c oxidase subunit 7C)
- CTNNA2 (catenin alpha 2)
- CYLC1 (cylicin 1)
- CYP4A11 (cytochrome P450 family 4 subfamily A member 11)
- DICER1 (dicer 1, ribonuclease III)
- DPP6 (dipeptidyl peptidase like 6)
- GMFB (glia maturation factor beta)
- HSPG2 (heparan sulfate proteoglycan 2)
- IDH3G (isocitrate dehydrogenase (NAD(+)) 3 non-catalytic subunit gamma)
- IKBKB (inhibitor of nuclear factor kappa B kinase subunit beta)
- IKBKE (inhibitor of nuclear factor kappa B kinase subunit epsilon)
- IL16 (interleukin 16)
- ITGB4 (integrin subunit beta 4)
- JMJD7 (jumonji domain containing 7)
- KDELR2 (KDEL endoplasmic reticulum protein retention receptor 2)
- LDAH (lipid droplet associated hydrolase)
- MCTP1 (multiple C2 and transmembrane domain containing 1)
- MPP3 (MAGUK p55 scaffold protein 3)
- MPZL1 (myelin protein zero like 1)
- MSX1 (msh homeobox 1)
- NPAS2 (neuronal PAS domain protein 2)
- NREP (neuronal regeneration related protein)
- RBKS (ribokinase)
- SH3BP5 (SH3 domain binding protein 5)
- TAF6 (TATA-box binding protein associated factor 6)
- TGM1 (transglutaminase 1)
- TMEM131L (transmembrane 131 like)
- TSPAN4 (tetraspanin 4)
- XBP1 (X-box binding protein 1)
